Silenced gene: COL2A1
Species: Homo sapiens
Database: CM4AI KOLF21J CRISPRi Gene Perturbation Atlas, Harmonizome

Up-regulated genes (263):
ACAP1 ADAM12 ADAM21 ADAM22 ADGRA1 AGR2 ALDH1A2 AMIGO3 APOB APOBEC2 APPBP2 AQP9 ASPG ASZ1 AVP AVPR2 BHLHE41 BIN2 BIVM BLOC1S6 BMP5 BNIP5 BTBD16 C15orf62 C18orf32
C1QL3 C2CD4D C3orf80 CABCOCO1 CALHM3 CALHM6 CARD18 CASQ1 CATSPERQ CBY3 CD1D CD226 CD300E CD68 CDH23 CFAP54 CFAP65 CHCT1 CHI3L2 CHIT1 CHRDL2 CHST5 CIMAP2 CIMIP5 CLDN5
CLEC14A CLEC7A CMTM5 CNTF CRYBA4 CYP1A1 DDX3X DHRS9 DNAAF6 DNAI7 DNAJC22 DNAJC5B DOCK3 DOCK5 DTHD1 DUSP22 DUSP29 DUXB EBPL ECSIT ERP27 ETV7 EZHIP FAM114A1 FAM133A
FAM181B FBXL2 FCRLB FETUB FKBP1C FLI1 FOXD2 FSCN2 GCKR GLRA3 GLUD2 GOLGA6L7 GPR61 GREM1 GRN GSG1L GSTM5 GTF2IRD1 H2AC1 HAPLN4 HEPHL1 HES2 HFE HGF HHIPL2
HLA-DMB HLA-DRA HNRNPH1 HOPX HS1BP3 HTRA4 HYCC1 IBA57 ICE1 ID1 IDUA IFIT1B IFNK IFT88 IHO1 IL13RA1 IL1A IL31RA IL7R IMMP2L IMPG2 IQCN IRF5 ITGAL ITGB3
KCND2 KCNJ2 KCNK3 KCNMB1 KIF2B KLK5 LBX2 LMOD3 LOX LRRC55 MAB21L4 MASP2 MED22 MEIS1 MFNG MIER2 MRLN MS4A4A MSC MTERF4 MYH7 MYL7 NAPSA NCCRP1 NDNF
NDRG1 NHLH1 NOP14 NPHS2 NPIPB13 NT5DC1 NUDT18 NUTM1 NXPH4 OLFM1 OR7C1 OTX1 OVOL3 P2RX1 PARP3 PARP9 PCDH7 PCDHA13 PCDHB6 PCDHB9 PCP4L1 PDE1B PDE5A PGBDF PLEKHA1
PLXDC2 PLXNC1 PMP2 PNMA3 POU5F2 PRDM1 PRR29 PRR36 PRSS21 PRSS36 PSMA8 PSORS1C1 PTGDS PTGFR PTH1R PXT1 RFPL3 RGS8 RHOU RIMBP2 RPRD1A RTBDN RUNX1T1 S1PR1 SCLT1
SCN7A SCRT2 SERINC4 SERPINB2 SETD2 SHLD3 SIM2 SLA2 SLC14A2 SLC1A1 SLC2A2 SLC52A1 SLC6A1 SLC6A3 SLITRK1 SMPD1 SNX18 SORCS3 SPI1 SPINK13 SPINK4 SPMIP11 SRPX2 SVOP SYT5
TACSTD2 TBX1 TBX22 TCF15 TEKT2 TEX52 TM4SF19 TMEM179 TMEM184A TMEM278 TMIE TMIGD3 TMPRSS6 TOP2B TP63 TPPP2 TRIM17 TRIM7 TRIM77 TRPV6 TTC22 TUBB8 UBE2U UCP1 UHRF2
USF1 VAV1 VKORC1 WNT3 XXYLT1 YME1L1 ZBTB44 ZNF396 ZNF541 ZNF566 ZNF750 ZNF843 ZNHIT1
